# CTNS

Organism: Homo sapiens
Source: CM4AI KOLF21J CRISPRi Gene Perturbation Atlas, Harmonizome

Up-regulated genes (212):
AARD ACTC1 AKR1C3 ALKBH7 ARSH ART1 ASPA AVPR2 B4GALNT1 BDKRB1 BIRC3 BOP1 C2CD4B C5AR2 C6orf118 C7 C8orf48 CAMK2B CBLN3 CCDC13 CCL5 CD274 CD3E CDH17 CEACAM8
CGB7 CHIT1 CHRND CHRNG CHST5 CHTOP CIMAP1C CIMIP6 CLEC12A CLEC18B CLEC1A CPA3 CXCR6 DEFB119 DKK1 DLK2 EEF1D ERMN ERVFRD-1 EVPL EXD3 FAM240A FETUB FNDC9 FOXA2
GABRA6 GATA4 GDNF GJA5 GJB5 GLT1D1 GOLGA8M GPM6B GPRC6A GRAP GRXCR2 GSTA1 H2BC14 H2BC3 H4C14 HACL1 HAO2 HDC HGFAC HHATL HINT3 HLA-DRB5 HTR1D IER3IP1 INSRR
ISLR ITGA10 ITGA9 ITPRID1 KCTD12 LOC124900192 LRCOL1 LY6K MAB21L1 MAJIN MAP3K19 MATN4 MC5R MCEMP1 MIS18BP1 MMP1 MMP23B MOGAT3 MOS MPP4 MS4A12 MSRB1 MT1H MYEOV NAB2
NACA NANOS3 NAT10 NDST4 NHLRC1 NIPAL3 NKX2-4 NKX6-1 NPR3 NR1D1 NRROS NYAP1 OCM OLFM4 ONECUT3 OR1L8 OR2L2 OR52A5 OR52E5 OR5H6 OR8D4 OSR2 OTUD6A P2RX1 P2RY8
PAPOLG PAX7 PBDC1 PCDH12 PCDHAC2 PCDHGB5 PCDHGC4 PET100 PGR PIN1 PIP PLA2G4E PNMA5 PNOC PRDX6 PRR13 PRSS16 PSG3 PSMD3 PSORS1C2 PTGS2 PTPN22 QTMAN RAET1G RAX
REN RNASE6 RPA3 RPL29 RSAD1 RSPH4A RXFP4 S1PR4 SCRT2 SERINC4 SERPINA11 SERPINA6 SHE SHISA8 SIGLEC1 SLC12A3 SLC17A3 SLC17A8 SLC35G5 SLC38A3 SLC39A12 SLFN14 SMIM23 SNRPD2 SP6
SPATA22 SPDYE4 SPMAP1 SPMIP8 SPP2 SPRR2A SRGN SSTR1 SUMO1 SYNJ2BP TAS2R46 TAT TDRKH TEKT2 TGIF1 TIMM10B TIMM13 TLN1 TLR8 TMEM156 TOP3A TP53AIP1 TRAIP TRIP13 TRPV6
TSLIG2 TSPAN8 TUBB8 UBL7 UFSP2 UTS2 WFDC9 ZG16 ZNF563 ZNF662 ZNF667 ZNF804A
